Organism: Homo sapiens
Source: Harmonizome dataset LINCS L1000 CMAP Signatures of Differentially Expressed Genes for Small Molecules
Set type: small molecule perturbation
Association: gene-small molecule associations by differential expression of gene following small molecule perturbation
Measurement: gene expression by L1000 assay

Increased expression (45):
- 1060P11.3
- ACKR3 (atypical chemokine receptor 3)
- ACTC1 (actin alpha cardiac muscle 1)
- ATF3 (activating transcription factor 3)
- CD55 (CD55 molecule (Cromer blood group))
- CDKN1A (cyclin dependent kinase inhibitor 1A)
- CXCL2 (C-X-C motif chemokine ligand 2)
- CXCL3 (C-X-C motif chemokine ligand 3)
- CXCL8 (C-X-C motif chemokine ligand 8)
- DDIT4 (DNA damage inducible transcript 4)
- DMBT1 (deleted in malignant brain tumors 1)
- DSP (desmoplakin)
- EDN3 (endothelin 3)
- ERBB4 (erb-b2 receptor tyrosine kinase 4)
- FBN2 (fibrillin 2)
- FGFR2 (fibroblast growth factor receptor 2)
- GRIA2 (glutamate ionotropic receptor AMPA type subunit 2)
- HEPH (hephaestin)
- HYOU1 (hypoxia up-regulated 1)
- IL32 (interleukin 32)
- INHBA (inhibin subunit beta A)
- ITGAV (integrin subunit alpha V)
- KLF5 (KLF transcription factor 5)
- KRT14 (keratin 14)
- LCN2 (lipocalin 2)
- LIMCH1 (LIM and calponin homology domains 1)
- MAFF (MAF bZIP transcription factor F)
- NDRG1 (N-myc downstream regulated 1)
- OXSR1 (oxidative stress responsive kinase 1)
- P3H2 (prolyl 3-hydroxylase 2)
- PDZK1IP1 (PDZK1 interacting protein 1)
- PFKFB3 (6-phosphofructo-2-kinase/fructose-2,6-biphosphatase 3)
- PGGHG (protein-glucosylgalactosylhydroxylysine glucosidase)
- POLR1D (RNA polymerase I and III subunit D)
- RGS1 (regulator of G protein signaling 1)
- S100A12 (S100 calcium binding protein A12)
- S100A8 (S100 calcium binding protein A8)
- S100A9 (S100 calcium binding protein A9)
- SAMSN1 (SAM domain, SH3 domain and nuclear localization signals 1)
- SLC38A1 (solute carrier family 38 member 1)
- SPINK1 (serine peptidase inhibitor Kazal type 1)
- TPM4 (tropomyosin 4)
- TRPS1 (transcriptional repressor GATA binding 1)
- WIPI1 (WD repeat domain, phosphoinositide interacting 1)
- ZIC1 (Zic family zinc finger 1)

Decreased expression (28):
- ELP5 (elongator acetyltransferase complex subunit 5)
- MCM2 (minichromosome maintenance complex component 2)
- LIPA (lipase A, lysosomal acid type)
- SNHG32 (small nucleolar RNA host gene 32)
- HOXA10 (homeobox A10)
- TYMS (thymidylate synthetase)
- TSEN2 (tRNA splicing endonuclease subunit 2)
- PSMB8 (proteasome 20S subunit beta 8)
- GNPDA1 (glucosamine-6-phosphate deaminase 1)
- NR2F2 (nuclear receptor subfamily 2 group F member 2)
- PSENEN (presenilin enhancer, gamma-secretase subunit)
- CKS2 (CDC28 protein kinase regulatory subunit 2)
- B3GNT1
- TOMM70 (translocase of outer mitochondrial membrane 70)
- CDK4 (cyclin dependent kinase 4)
- NQO1 (NAD(P)H quinone dehydrogenase 1)
- PRNP (prion protein (Kanno blood group))
- HOXC6 (homeobox C6)
- CAMK2N1 (calcium/calmodulin dependent protein kinase II inhibitor 1)
- HMGA2 (high mobility group AT-hook 2)
- H4C3 (H4 clustered histone 3)
- ETV1 (ETS variant transcription factor 1)
- TMEM97 (transmembrane protein 97)
- PCNA (proliferating cell nuclear antigen)
- LIG1 (DNA ligase 1)
- MATN2 (matrilin 2)
- TOP2A (DNA topoisomerase II alpha)
- SERPINE2 (serpin family E member 2)

Gene set: BRD-K97534490_-666_PC3_24.0_h_10.0_um
